Organism: Homo sapiens
Source: Enrichr library Kinase Perturbations from GEO
Set type: genes differentially expressed after knockdown, knockout, mutation or overexpression of the named gene
Resource: http://www.ncbi.nlm.nih.gov/geo/

Up-regulated or higher (300):
KAT8, EP400, POP5, RAB14, RALA, ATP23, RPS15A, DEF8, PTCD3, PHF20, CLDN12, UQCC2, NAV1, NDUFAF4, ABCF1, AIMP2, SOD1, KCTD2, TATDN2, FGF11, LOC100130428, RPS12, DAD1, PIP4K2B, BRPF3,
NAA35, C19orf12, UFSP2, TXNDC11, NANS, NBAS, SMC1A, STX2, TLK2, MITF, COQ8B, TBPL1, KLF3, GJA4, TBCB, SETD2, MRPL11, IFITM2, LYSMD1, SF3B6, PSMC5, TRAPPC2, LDHB, DUSP12, UBAP2,
MRPS26, LOC389906, NFKBIB, RUVBL1, DNAJB2, TIMM8B, SUGT1, CYP11B2, IFRD1, NOL8, MRPS10, NKIRAS2, PSMA4, TBC1D9, ERBB2, SUPT3H, SBF1, S100A3, RUFY2, SAP30, TRMT5, IGBP1, EIF6, PSMC1, SNRPD1,
TTC4, AGPAT5, PRDM1, WDR73, IFI27, BRWD1, MXD3, SYNCRIP, RITA1, PTTG1IP, NDEL1, DYNC1H1, UBE2H, EIF3B, GABARAPL1, C1QL1, PSMA3, EIF4G1, CUEDC1, TMCC3, SNW1, GEMIN5, SRPX2, MICA, METRNL,
GADD45A, NNMT, CSN3, IFT80, VANGL2, BBOF1, AP3S1, YBX3, OGFRL1, GCNT2, WWC2, ABCG1, TERF2IP, MTRF1, FCAMR, UMOD, DCAF13, TBCK, RPL11, NUTF2, SSR1, CD38, NDUFA8, GNB5, FARSB,
CLDN11, PCDHA10, ZNF592, H3-3B, DIO2, ELP3, NFYC, IPO4, TTC9, C11ORF48, FBXL2, CAMK2G, ID2B, TANGO6, ERH, PYGB, MED4, RPL32, MRFAP1, LTAP1, IGF2BP1, ARHGEF19, PPM1A, RPL10A, FAM133B,
CKAP5, PRELID3A, PLIN2, NPFF, TAMALIN, GLUL, KIAA1328, THEM4, COPS7A, RAB11FIP1, ATP6AP1, SCAND2P, ALDH8A1, FBXO22, GRIPAP1, PTPN9, XPO6, PTCD2, GPR160, CCN2, MINDY3, RPIA, PHF13, ANKLE2, MRPL52,
VWA5A, TMEM127, PITPNA, USP11, DIABLO, UVRAG, LRRC42, TRIM68, LRTOMT, SAP18, ACOT13, UNC5C, MAPKAP1, FAM193A, BAP1, TMA7, ABCB4, RBM45, RPL6, EMC3, PGAP1, BRMS1L, IMP4, ABCD1, CXCR3,
ZMYND8, RPLP2, SUPT5H, MEIS1, RAB11FIP4, GPAT4, RSU1, COPS6, APOC4, LRRC3B, RPL18A, ENTPD6, MAPK1IP1L, BNIP3, CFDP1, CALU, COPZ1, DNAL1, DOK3, DDX31, INTS3, RHOF, FUT2, POLR2K, COX7A2,
ARMCX4, PRPF38B, CABS1, NIT1, KATNAL1, WDR37, DCP1A, SIPA1L1, GEMIN2, SSNA1, SSU72, MGME1, RIMKLB, TTC1, RPL13P5, LIG3, YWHAQ, YEATS4, LPCAT2, SRGAP2, FGF6, STAC, DENND3, PSMA5, LCLAT1,
ATP5PO, ZMIZ1, PRPF18, NSL1, UBE2G1, EMC7, HAUS2, DRAM1, GNB4, H2AZ1, RWDD1, HNRNPA2B1, CDC42SE1, SPCS1, NPTXR, MIPEP, GPATCH8, TUBA8, FAM135A, ZNF212, EXOSC1, CCT6A, ARSG, ATP6V0B, FAM20A,
SERPINB6, SEC62, ALOX5AP, SLC22A12, SRPX, ABL2, PNPO, ARL3, EBAG9, COX16, ME3, NDUFA9, MYNN, DPYSL3, MRPL9, HMCES, SPCS3, PSMD8, ADAM30, CD40LG, ATOH8, TCF7L1, ZNF83, RPS24, RIC8A

Down-regulated or lower (300):
AAR2 AHCYL2 AKAP8 AKR1B1 AKR1C4 AKT1 AKT2 ALKBH3 ANKHD1 AP1S2 AP2M1 APOBEC3C ARHGAP17 ARHGEF11 ARHGEF12 ARPC1A ASF1B ATG13 ATG14 ATG16L1 ATMIN BFAR BLTP3A BRD3 C14orf119
C19orf53 C1QBP CARF CASD1 CAST CBR4 CBX6 CCDC186 CCDC69 CCRL2 CDC50A CELF3 CENPQ CEP135 CEP15 CHRNA4 CIAO2A CLDN17 CLTRN COX6B1 CTDSPL2 CTXND1 DBT DCAF7 DCPH1
DHRSX DHX37 DIRC3 DLC1 DNAJB6 DNAJC25-GNG10 DNHD1 DNMT3L DPYD DYNLRB1 DYRK1A EDA EDNRB EIF2B5 EIF3D ELK1 ELP4 EN1 EPDR1 EPN2 ERCC6L2 ERGIC2 ERLEC1 EXD3 FAM231D
FAM50B FBXL4 FDFT1 FOXC2 FRMD5 GAS2L3 GDAP2 GJB3 GJC1 GLG1 GLO1 GPD1L GPD2 GSS GYS2 H2BC7 HELLS HEXIM1 HILPDA HLA-DOA HMGCL HNRNPD HSPA14 HTATIP2 HUS1
HYCC1 HYI IL4R INHBC INIP INPP4A INPP5B ITGA11 ITK ITPK1 JAGN1 KBTBD2 KBTBD4 KCNC2 KDM4A KIF14 KIF3C KLHL42 KTN1 LARP4B LGALSL LIMS1 LOC101927181 LOC158402 LPIN1
LRP8 LRRK1 MADD MAP4K4 MARVELD1 MBD2 MDK MEMO1 MESD METTL13 METTL8 MGAT5 MKRN2 MMP10 MOBP MOSPD1 MR1 MRS2 MTF2 MTFR1 MTHFD2 MYL6B MYLIP MYO19 NACC1
NAGA NCBP2AS2 NCSTN NDUFA10 NDUFA12 NDUFB2 NF2 NIPAL3 NLGN1 NRDC NTRK3 NUCB1 NUMB OSTF1 OXCT2 PAK1 PCBP1 PCDHGC3 PCTP PDIA6 PDPR PELO PFDN1 PGS1 PHC2
PHC3 PHF12 PIP4K2C PJA2 PLK1 PLXNC1 PMM2 POLR2M POLR3D POLRMT PORCN PPP1R18 PPP3CC PSEN2 PSIP1 PSMB1 PSMD1 PSME4 PTBP1 PTGFRN PTP4A2 RAB22A RAB2A RALGAPB RANBP3
RAP2C REEP4 RER1 REV1 RIOK2 RMDN3 RNF166 RNF7 RNMT RNPS1 RPL15 RPL36AL RPL38 RPL39L RPL4 RPRD1A RPS16 RPS27 RPUSD4 RSRC1 RWDD3 SDHD SEMA4B SERGEF SF3B1
SF3B5 SHTN1 SIRT5 SLAIN2 SLC17A6 SLC35A4 SLC39A9 SLC5A11 SLC61A1 SLCO3A1 SLTM SMAD5 SNAPC2 SNRNP70 SNRPB SPTBN1 SRD5A3 SRP9 ST13 STARD4 TAF6L TAF9 TEX10 TFF3 TK2
TLCD3A TMCO4 TMEM138 TMEM237 TMEM25 TMX2 TNFAIP8 TNIP3 TOR1AIP2 TOR3A TPBG TPCN1 TPM1 TPT1 TPX2 TRAPPC3 TRIM32 TRIM33 TTC17 TVP23B UBE2K UBE2N UBE2O UBE2Q1 UCK1
UNC119 UNC50 UQCRQ URGCP URI1 USP36 USP47 VAMP4 VAPA VHL VPS26B VPS4B VPS52 XPO5 YIPF6 ZBTB5 ZCRB1 ZDHHC6 ZFP36L1 ZFP91 ZMYND15 ZNF33A ZNF529 ZNF551 ZSCAN26

Gene set: AKT1_knockdown_123_GSE27869
Study: GSE27869
